# CPC006 DV90 6H-ku 0060648 trihydrochloride-10.0

Organism: Homo sapiens
Source: Enrichr library LINCS L1000 Chem Pert
Set type: genes differentially expressed after treatment with a drug or compound
Resource: https://clue.io/

Up-regulated or higher (35):
RAE1, APOA1, MOCS2, DERA, HIGD2A, FBXL12, EBP, BIRC2, ZWINT, IPPK, EDNRB, GTF2H3, DKFZP434A062, DCTD, ZFP36, DPYSL4, ETV2, DCLK1, CPS1, PCGF2, ITGA4, SORBS3, FOSL2, RAB4A, ATP5MG,
CTSZ, CAPN10, ALG12, KIF15, CLEC4A, NOTCH1, GPER1, TNFRSF11B, ITPR1, KIF5B

Down-regulated or lower (104):
- ABCC6 (ATP binding cassette subfamily C member 6)
- ABHD2 (abhydrolase domain containing 2, acylglycerol lipase)
- AGL (amylo-alpha-1,6-glucosidase and 4-alpha-glucanotransferase)
- ALMS1 (ALMS1 centrosome and basal body associated protein)
- AOX1 (aldehyde oxidase 1)
- APEH (acylaminoacyl-peptide hydrolase)
- ARHGAP35 (Rho GTPase activating protein 35)
- ARTN (artemin)
- ASIC2 (acid sensing ion channel subunit 2)
- ASMT (acetylserotonin O-methyltransferase)
- ATP6V0C (ATPase H+ transporting V0 subunit c)
- ATXN7L1 (ataxin 7 like 1)
- B3GALT1 (beta-1,3-galactosyltransferase 1)
- BAD (BCL2 associated agonist of cell death)
- BTF3P11 (basic transcription factor 3 pseudogene 11)
- C2 (complement C2)
- CASC3 (CASC3 exon junction complex subunit)
- CASP3 (caspase 3)
- CCL5 (C-C motif chemokine ligand 5)
- CDC14B (cell division cycle 14B)
- CEP290 (centrosomal protein 290)
- CEP57 (centrosomal protein 57)
- CLCNKB (chloride voltage-gated channel Kb)
- CLIC4 (CLIC family member 4)
- CPNE6 (copine 6)
- CTNND1 (catenin delta 1)
- DCUN1D4 (defective in cullin neddylation 1 domain containing 4)
- DDIT4 (DNA damage inducible transcript 4)
- DNAH9 (dynein axonemal heavy chain 9)
- EDA2R (ectodysplasin A2 receptor)
- EHMT1 (euchromatic histone lysine methyltransferase 1)
- ENPP1 (ectonucleotide pyrophosphatase/phosphodiesterase 1)
- ERC2 (ELKS/RAB6-interacting/CAST family member 2)
- FBXO9 (F-box protein 9)
- GABRR2 (gamma-aminobutyric acid type A receptor subunit rho2)
- GAR1 (GAR1 ribonucleoprotein)
- GFAP (glial fibrillary acidic protein)
- HLA-DMA (major histocompatibility complex, class II, DM alpha)
- HLA-DRA (major histocompatibility complex, class II, DR alpha)
- HSPH1 (heat shock protein family H (Hsp110) member 1)
- IARS2 (isoleucyl-tRNA synthetase 2, mitochondrial)
- IFNA2 (interferon alpha 2)
- IGF2R (insulin like growth factor 2 receptor)
- ITGA8 (integrin subunit alpha 8)
- KLHL21 (kelch like family member 21)
- LAMB4 (laminin subunit beta 4)
- LINC01565 (long independently transcribed non-coding RNA 1565)
- LSM6 (LSM6 homolog, U6 small nuclear RNA and mRNA degradation associated)
- MACF1 (microtubule actin crosslinking factor 1)
- MEAK7 (MTOR associated protein MEAK7)
- MELK (maternal embryonic leucine zipper kinase)
- NPEPL1 (aminopeptidase like 1)
- NQO2 (N-ribosyldihydronicotinamide:quinone dehydrogenase 2)
- OPRM1 (opioid receptor mu 1)
- PCM1 (pericentriolar material 1)
- PKLR (pyruvate kinase L/R)
- PLOD2 (procollagen-lysine,2-oxoglutarate 5-dioxygenase 2)
- PLP1 (proteolipid protein 1)
- PLS3 (plastin 3)
- PLSCR2 (phospholipid scramblase 2)
- PLSCR4 (phospholipid scramblase 4)
- PLXDC1 (plexin domain containing 1)
- PLXNA1 (plexin A1)
- PLXNB1 (plexin B1)
- PODXL (podocalyxin like)
- POLR3F (RNA polymerase III subunit F)
- POP5 (POP5 ribonuclease P/MRP subunit)
- REEP4 (receptor accessory protein 4)
- RFPL2 (ret finger protein like 2)
- RFX1 (regulatory factor X1)
- RGS5 (regulator of G protein signaling 5)
- RIMS2 (regulating synaptic membrane exocytosis 2)
- RNASEH2A (ribonuclease H2 subunit A)
- RPA1 (replication protein A1)
- RPL18 (ribosomal protein L18)
- RREB1 (ras responsive element binding protein 1)
- SERPINB13 (serpin family B member 13)
- SERPINB3 (serpin family B member 3)
- SH3BP5 (SH3 domain binding protein 5)
- SIKE1 (suppressor of IKBKE 1)
- SLC22A1 (solute carrier family 22 member 1)
- SLC26A1 (solute carrier family 26 member 1)
- SLC29A1 (solute carrier family 29 member 1 (Augustine blood group))
- SLC30A10 (solute carrier family 30 member 10)
- SLC38A6 (solute carrier family 38 member 6)
- SLC38A7 (solute carrier family 38 member 7)
- SLC3A2 (solute carrier family 3 member 2)
- SMNDC1 (survival motor neuron domain containing 1)
- SNAPC3 (small nuclear RNA activating complex polypeptide 3)
- SOD2 (superoxide dismutase 2)
- SOX11 (SRY-box transcription factor 11)
- SPINK2 (serine peptidase inhibitor Kazal type 2)
- SPN (sialophorin)
- SPPL2B (signal peptide peptidase like 2B)
- SQLE (squalene epoxidase)
- SRC (SRC proto-oncogene, non-receptor tyrosine kinase)
- SRGN (serglycin)
- SRPK3 (SRSF protein kinase 3)
- SSTR3 (somatostatin receptor 3)
- TLE1 (TLE family member 1, transcriptional corepressor)
- TMEM230 (transmembrane protein 230)
- TMT1A (thiol methyltransferase 1A)
- UBE2L6 (ubiquitin conjugating enzyme E2 L6)
- ZNF821 (zinc finger protein 821)
